Organism: Homo sapiens
Source: Harmonizome dataset CMAP Signatures of Differentially Expressed Genes for Small Molecules
Set type: small molecule perturbation
Association: gene-small molecule associations by differential expression of gene following small molecule perturbation
Measurement: gene expression by microarray

Increased expression (100):
MTMR6, MAFG, NCOA3, KLF6, NMT1, GCLC, KIAA0232, ZFP36, GCLM, TNFSF9, AKR1C1, BLTP3B, HSPH1, JPT2, ADM, B4GALT5, NUPR1, AZI2, SETX, DNAJB9, BMAL1, HBEGF, GLA, TRAFD1, CHRNA5,
DNAJB4, HMOX1, HSPB8, TULP3, SLC7A11, CREM, ASNS, SLC3A2, TMEM267, TRIM16, NCF2, DNAJB1, KLC2, ABHD3, SMG1, RND3, CSRP2, DNAJA1, RNF19B, CXCL3, RASSF1, CLN8, HSPA6, DST, OSGIN1,
PRR13, DDIT3, STIP1, RPS6KB1, DUSP1, ATF3, HSPA1A, LDLR, MBOAT7, IL6R, ASPH, MAFF, SLC1A4, CAMSAP2, ETV5, EAF2, CXCL2, TMBIM1, INSIG1, PMAIP1, COQ7, PPP1R15A, PCK2, KLHL21, RANGAP1,
GABARAPL1, CHAC1, CXCL8, P4HA2, KLHL24, HERPUD1, NFE2L2, MACIR, BRAP, PELI1, IL33R, AKR1C2, MDC1, HMGCS1, APOL2, ELF1, ZSCAN31, GLS, BACH1, IDI1, CSGALNACT2, MICB, NXF1, ATP6V1C1, BAG3

Decreased expression (100):
- ASB13 (ankyrin repeat and SOCS box containing 13)
- LONRF3 (LON peptidase N-terminal domain and ring finger 3)
- RIN2 (Ras and Rab interactor 2)
- H1-0 (H1.0 linker histone)
- PTPN13 (protein tyrosine phosphatase non-receptor type 13)
- SLC2A10 (solute carrier family 2 member 10)
- DENND2B (DENN domain containing 2B)
- TIMM9 (translocase of inner mitochondrial membrane 9)
- KIAA1549L (KIAA1549 like)
- CFL1 (cofilin 1)
- HPS6 (HPS6 biogenesis of lysosomal organelles complex 2 subunit 3)
- ZDHHC14 (zDHHC palmitoyltransferase 14)
- BNC2 (basonuclin zinc finger protein 2)
- NSUN3 (NOP2/Sun RNA methyltransferase 3)
- GALNT12 (polypeptide N-acetylgalactosaminyltransferase 12)
- ZBTB25 (zinc finger and BTB domain containing 25)
- TSPYL5 (TSPY like 5)
- TSKU (tsukushi, small leucine rich proteoglycan)
- PAK6 (p21 (RAC1) activated kinase 6)
- PLCXD1 (phosphatidylinositol specific phospholipase C X domain containing 1)
- ZNF512B (zinc finger protein 512B)
- INF2 (inverted formin 2)
- KDM5C (lysine demethylase 5C)
- DHRS3 (dehydrogenase/reductase 3)
- NUAK1 (NUAK family kinase 1)
- PTX3 (pentraxin 3)
- RANBP6 (RAN binding protein 6)
- SPRY1 (sprouty RTK signaling antagonist 1)
- RPS17P5 (ribosomal protein S17 pseudogene 5)
- TXNIP (thioredoxin interacting protein)
- PLPP3 (phospholipid phosphatase 3)
- RIPK4 (receptor interacting serine/threonine kinase 4)
- ABI3BP (ABI family member 3 binding protein)
- ZHX2 (zinc fingers and homeoboxes 2)
- RAB20 (RAB20, member RAS oncogene family)
- PAX6 (paired box 6)
- GIT1 (GIT ArfGAP 1)
- ADRB2 (adrenoceptor beta 2)
- GLI3 (GLI family zinc finger 3)
- RPUSD2 (RNA pseudouridine synthase domain containing 2)
- G0S2 (G0/G1 switch 2)
- E2F8 (E2F transcription factor 8)
- ATP8B2 (ATPase phospholipid transporting 8B2)
- GRHL2 (grainyhead like transcription factor 2)
- MEIS3P1 (Meis homeobox 3 pseudogene 1)
- LRRC37A3 (leucine rich repeat containing 37 member A3)
- ESPL1 (extra spindle pole bodies like 1, separase)
- ALKBH1 (alkB homolog 1, histone H2A dioxygenase)
- TRAF5 (TNF receptor associated factor 5)
- PSRC1 (proline and serine rich coiled-coil 1)
- TOE1 (target of EGR1, exonuclease)
- TENM4 (teneurin transmembrane protein 4)
- ZNF365 (zinc finger protein 365)
- PELP1 (proline, glutamate and leucine rich protein 1)
- ABCA7 (ATP binding cassette subfamily A member 7)
- MB (myoglobin)
- NPY1R (neuropeptide Y receptor Y1)
- MGC12488
- MAGEF1 (MAGE family member F1)
- PLD3 (phospholipase D family member 3)
- LPAR6 (lysophosphatidic acid receptor 6)
- P2RY2 (purinergic receptor P2Y2)
- RPL13P5 (ribosomal protein L13 pseudogene 5)
- NHLRC2 (NHL repeat containing 2)
- ZBED8 (zinc finger BED-type containing 8)
- SDC3 (syndecan 3)
- TARS2 (threonyl-tRNA synthetase 2, mitochondrial)
- INPP1 (inositol polyphosphate-1-phosphatase)
- TAOK1 (TAO kinase 1)
- CCDC25 (coiled-coil domain containing 25)
- CD83 (CD83 molecule)
- NTSR1 (neurotensin receptor 1)
- IRF9 (interferon regulatory factor 9)
- FJX1 (four-jointed box kinase 1)
- PGCKA1 (PDCD10 and GCKIII kinases associated 1)
- PYCARD (PYD and CARD domain containing)
- GAMT (guanidinoacetate N-methyltransferase)
- VEGFB (vascular endothelial growth factor B)
- HAS2 (hyaluronan synthase 2)
- CHST2 (carbohydrate sulfotransferase 2)
- FAM111A (FAM111 trypsin like peptidase A)
- DHX57 (DExH-box helicase 57)
- TMC5 (transmembrane channel like 5)
- LIF (LIF interleukin 6 family cytokine)
- HOXA5 (homeobox A5)
- IFIT1 (interferon induced protein with tetratricopeptide repeats 1)
- STARD13 (StAR related lipid transfer domain containing 13)
- FZD4 (frizzled class receptor 4)
- RNF220 (ring finger protein 220)
- TRIB2 (tribbles pseudokinase 2)
- KLHL26 (kelch like family member 26)
- OTULINL (OTU deubiquitinase with linear linkage specificity like)
- IFIT5 (interferon induced protein with tetratricopeptide repeats 5)
- TNS3 (tensin 3)
- HOXC6 (homeobox C6)
- IL1B (interleukin 1 beta)
- SLC25A23 (solute carrier family 25 member 23)
- SERPINB1 (serpin family B member 1)
- SPAG16 (sperm associated antigen 16)
- GUCY1A1 (guanylate cyclase 1 soluble subunit alpha 1)

Gene set: lomustine-7094
